Organism: Homo sapiens
Source: Harmonizome dataset Tahoe Therapeutics Tahoe 100M Perturbation Atlas
Set type: drug perturbation
Association: gene-drug perturbation associations by differential expression of gene following drug perturbation
Measurement: gene expression by RNA-seq

Increased expression (100):
AKAP12, DCBLD2, ABCA1, DLG1, FBN1, SPARC, SERPINE1, FNDC3B, PLAT, KCNMA1, ELL2, FLNB, AUTS2, SOD2, NHS, IQGAP1, LOXL2, UAP1, AKT3, ABCC4, SBF2, KLF7, RTN4, PSD3, ATP13A3,
PHLDA1, SEPTIN9, UBC, DPYSL2, ARL15, COL8A1, GAPDH, C1D, COPA, OGA, NAV2, ADAM17, CD99, ATXN1, NAV1, SLC6A6, YWHAQ, ZNF148, GULP1, TANC2, FNIP1, COL1A2, CD44, ERRFI1, YEATS2,
BNIP3L, GLS2, NFAT5, GLIS3, SLC22A23, CD109, MAP4, NF1, ZBTB20, ITGB1, USP34, NOTCH2, P4HA1, SP3, DSCAM, PICALM, CDK19, AVL9, ZNF292, SPTBN1, ZEB2, FTH1, OPTN, UBE2E1, TRIO,
GPC6, ARHGEF2, MB21D2, RNF19A, EPAS1, CYLD, PTK2, ATL3, UGCG, CLIC4, MYADM, PHC3, COG5, ESYT2, KIFAP3, STC1, DPYSL3, TMOD1, LRRC49, UBAP1, PPFIBP1, ZBTB7C, INSIG2, POLR2A, EXOC6B

Decreased expression (100):
- VIM (vimentin)
- TMSB10 (thymosin beta 10)
- MT2A (metallothionein 2A)
- HSPA5 (heat shock protein family A (Hsp70) member 5)
- ADAMTS6 (ADAM metallopeptidase with thrombospondin type 1 motif 6)
- CSTB (cystatin B)
- LMNA (lamin A/C)
- MAP1B (microtubule associated protein 1B)
- ABI3BP (ABI family member 3 binding protein)
- B2M (beta-2-microglobulin)
- FN1 (fibronectin 1)
- CDH13 (cadherin 13)
- RIGI (RNA sensor RIG-I)
- PTMA (prothymosin alpha)
- SAMD9 (sterile alpha motif domain containing 9)
- KCNQ5 (potassium voltage-gated channel subfamily Q member 5)
- TPT1 (tumor protein, translationally-controlled 1)
- COL5A1 (collagen type V alpha 1 chain)
- IFIT3 (interferon induced protein with tetratricopeptide repeats 3)
- ZC3HAV1 (zinc finger CCCH-type containing, antiviral 1)
- HSP90AB1 (heat shock protein 90 alpha family class B member 1)
- SLC38A1 (solute carrier family 38 member 1)
- IFITM3 (interferon induced transmembrane protein 3)
- IFIT2 (interferon induced protein with tetratricopeptide repeats 2)
- HSP90AA1 (heat shock protein 90 alpha family class A member 1)
- HLA-B (major histocompatibility complex, class I, B)
- NAP1L1 (nucleosome assembly protein 1 like 1)
- AHNAK (AHNAK nucleoprotein)
- FSTL1 (follistatin like 1)
- TMSB4X (thymosin beta 4 X-linked)
- RPL37A (ribosomal protein L37a)
- S100A10 (S100 calcium binding protein A10)
- TPM4 (tropomyosin 4)
- MARCKS (myristoylated alanine rich protein kinase C substrate)
- FTL (ferritin light chain)
- NUCKS1 (nuclear casein kinase and cyclin dependent kinase substrate 1)
- DIRAS3 (DIRAS family GTPase 3)
- RPS3 (ribosomal protein S3)
- SP100 (SP100 nuclear body protein)
- ISG15 (ISG15 ubiquitin like modifier)
- HNRNPH1 (heterogeneous nuclear ribonucleoprotein H1)
- TAGLN2 (transgelin 2)
- SQSTM1 (sequestosome 1)
- HNRNPA2B1 (heterogeneous nuclear ribonucleoprotein A2/B1)
- S100A6 (S100 calcium binding protein A6)
- IL7R (interleukin 7 receptor)
- RPS19 (ribosomal protein S19)
- PRSS23 (serine protease 23)
- EIF1 (eukaryotic translation initiation factor 1)
- RPS6 (ribosomal protein S6)
- PODXL (podocalyxin like)
- IFITM1 (interferon induced transmembrane protein 1)
- CALR (calreticulin)
- RPLP1 (ribosomal protein lateral stalk subunit P1)
- RPL19 (ribosomal protein L19)
- HSP90B1 (heat shock protein 90 beta family member 1)
- RPL23 (ribosomal protein L23)
- RPL26 (ribosomal protein L26)
- CACNA2D3 (calcium voltage-gated channel auxiliary subunit alpha2delta 3)
- RRBP1 (ribosome binding protein 1)
- IFIH1 (interferon induced with helicase C domain 1)
- RPLP2 (ribosomal protein lateral stalk subunit P2)
- RPL12 (ribosomal protein L12)
- RPL35A (ribosomal protein L35a)
- TUBB4B (tubulin beta 4B class IVb)
- S100A11 (S100 calcium binding protein A11)
- PRRC2C (proline rich coiled-coil 2C)
- RPS8 (ribosomal protein S8)
- RSAD2 (radical S-adenosyl methionine domain containing 2)
- RACK1 (receptor for activated C kinase 1)
- SEC61G (SEC61 translocon subunit gamma)
- IFI16 (interferon gamma inducible protein 16)
- LRRC17 (leucine rich repeat containing 17)
- RPS14 (ribosomal protein S14)
- LGALS1 (galectin 1)
- CCND1 (cyclin D1)
- IFI6 (interferon alpha inducible protein 6)
- RPS24 (ribosomal protein S24)
- MX2 (MX dynamin like GTPase 2)
- ASPH (aspartate beta-hydroxylase)
- S100A4 (S100 calcium binding protein A4)
- YWHAB (tyrosine 3-monooxygenase/tryptophan 5-monooxygenase activation protein beta)
- PLXNA2 (plexin A2)
- SMC4 (structural maintenance of chromosomes 4)
- RPL35 (ribosomal protein L35)
- VDAC1 (voltage dependent anion channel 1)
- EFNA5 (ephrin A5)
- DDIT4 (DNA damage inducible transcript 4)
- RPL28 (ribosomal protein L28)
- RPS12 (ribosomal protein S12)
- HSPB1 (heat shock protein family B (small) member 1)
- POTEF (POTE ankyrin domain family member F)
- SH3KBP1 (SH3 domain containing kinase binding protein 1)
- RPL36 (ribosomal protein L36)
- SEPTIN7 (septin 7)
- PCDH7 (protocadherin 7)
- TAX1BP1 (Tax1 binding protein 1)
- SORBS2 (sorbin and SH3 domain containing 2)
- ARL6IP1 (ARL6 interacting reticulophagy regulator 1)
- OASL (2'-5'-oligoadenylate synthetase like)

Gene list: Sivelestat (sodium tetrahydrate)_A-172
Sivelestat (sodium tetrahydrate) perturbation in A-172 cell line (Tahoe Therapeutics)
